Organism: Homo sapiens
Source: Enrichr library LINCS L1000 Chem Pert
Set type: genes differentially expressed after treatment with a drug or compound
Resource: https://clue.io/

Up-regulated or higher (89):
ABR, ACAT2, ACKR4, ACSBG2, ADD3, AHCYL2, AKAP8L, ALAS1, ALDH6A1, APBA1, APBB2, APOE, ARIH1, ATXN2L, BMP10, BTBD7, C1orf35, CA5BP1, CCDC144A, CCKBR, CCNA1, CD4, CD80, CHRDL1, CLDN15,
COPS8, CPN2, CYP51A1, DMWD, DNAH3, DSG2, DTNA, ECH1, EID1, EPOR, EPS8, ERG28, EXOG, FZD9, GINS3, GPD2, HAVCR1, HTR5A, IGF2R, IGFALS, ITGA2B, KAT7, KCNK7, KCNMA1, KHDRBS3,
KIF18B, MAP2K2, MCOLN1, MEIS3P1, MT1G, MTMR7, MYCBP, NBR1, NCR3, NPBWR2, NPEPL1, NSG2, PAGR1, PBX1, PDE4DIP, PKLR, PLS1, PMEPA1, PMP22, PPFIBP2, PPIA, PROS1, PRPF18, PRY, RAB3GAP2,
REEP4, RPA1, RREB1, SDC1, SLC14A2, SLC17A7, ST3GAL6, TALDO1, TANC2, TNFRSF25, ULK2, WNT7A, WSB2, ZKSCAN4

Down-regulated or lower (67):
CASKIN2 CDK5RAP3 ACO1 FDFT1 DNAH17 SMNDC1 PGRMC1 EPRS1 CDC14A CACNB1 FBLN1 CDHR1 DPYD CREB1 BAHCC1 GAS8-AS1 ASGR2 CASP1 CLN3 RFX5 ASMT ADGRE5 ACAP1 ASXL2 CASP3
PRDX6 GALE CCDC81 BRCA2 BTBD3 STK38 TBPL1 OR10J1 ABCC5 ARF4 KRT8P12 CD81 TCERG1 GHITM STAT5B DNTTIP2 ZNHIT2 STX1A CDC14B COMMD8 DPY19L2P2 EAF2 CRIPT HRC MTCL1
RAC2 DKK3 EIF4B CADM4 DNPH1 AAK1 CNOT6 CSPG5 DNAJC4 KNOP1 CCHCR1 HOOK1 CTNND1 NUSAP1 DMP1 SH3BP5 TPM1

Gene list: CPC006 RMGI 6H-vorinostat-10.0
